methylergometrine-6704
Homo sapiens, Harmonizome dataset CMAP Signatures of Differentially Expressed Genes for Small Molecules

Set type: small molecule perturbation
Association: gene-small molecule associations by differential expression of gene following small molecule perturbation
Measurement: gene expression by microarray

Increased expression (99):
TLX2 COL1A2 NIPAL2 EGOT SRPX2 CORO7 PGAP4 SMAD1 RAPGEFL1 ICOS RGS12 SLN MEG3 DEFA4 RPL14 TLR5 CISH TRAC LCOR OPRPN FER1L4 ADGB PMS2P3 MED27 FBXO21
CST1 VWA5A SLC16A3 PIK3R4 A2M TRPM3 DGCR5 RS1 ATXN3L PAWR ASPA OR2H2 LINC00216 TMPRSS4 SPATA31F2P TIMELESS GAN CRYGD TNFRSF8 SFI1 LOXL2 ARHGAP44 HFE NEK3 PBOV1
MED25 PPIL2 CSF1 SPO11 APC2 ELL EEF1D ABCC6 CTSF EXO5 RNLS GRIK5 CPN2 TLR4 HYAL1 GYPB TM4SF5 ZNF234 ZNF518A PDE4DIP CELSR2 MCTP2 NOX3 KCND3 HEMK1
PRKACG PPFIA4 CYP3A5 MAP3K8 BTRC NDOR1 PROC SVIL ZNF268 MASP1 FOXL1 TBX5 PRDM12 SPOCK2 CUL3 RIMS1 PTCRA GRM2 PARP11 PLAC4 KRT12 AIM2 NRF1 HOXC4

Decreased expression (99):
- ADCY6 (adenylate cyclase 6)
- ADGRG6 (adhesion G protein-coupled receptor G6)
- ALKBH4 (alkB homolog 4, lysine demethylase)
- ALS2CL (ALS2 C-terminal like)
- ANKFY1 (ankyrin repeat and FYVE domain containing 1)
- ANKRD27 (ankyrin repeat domain 27)
- ANKZF1 (ankyrin repeat and zinc finger peptidyl tRNA hydrolase 1)
- APOBEC3C (apolipoprotein B mRNA editing enzyme catalytic subunit 3C)
- ARRB2 (arrestin beta 2)
- ASH1L (ASH1 like histone lysine methyltransferase)
- BAHD1 (bromo adjacent homology domain containing 1)
- BEX4 (brain expressed X-linked 4)
- BTF3P12 (basic transcription factor 3 pseudogene 12)
- CA5BP1 (carbonic anhydrase 5B pseudogene 1)
- CCP110 (centriolar coiled-coil protein 110)
- CDT1 (chromatin licensing and DNA replication factor 1)
- CHM (CHM Rab escort protein)
- CLDND1 (claudin domain containing 1)
- CPSF7 (cleavage and polyadenylation specific factor 7)
- CTSD (cathepsin D)
- CWF19L1 (CWF19 like cell cycle control factor 1)
- DCAF13 (DDB1 and CUL4 associated factor 13)
- DECR2 (2,4-dienoyl-CoA reductase 2)
- DMTN (dematin actin binding protein)
- DNAJC7 (DnaJ heat shock protein family (Hsp40) member C7)
- EIF2S3 (eukaryotic translation initiation factor 2 subunit gamma)
- EML4 (EMAP like 4)
- EMP3 (epithelial membrane protein 3 (MAM blood group))
- ERAP2 (endoplasmic reticulum aminopeptidase 2)
- ERMP1 (endoplasmic reticulum metallopeptidase 1)
- EXOC5 (exocyst complex component 5)
- EXOSC5 (exosome component 5)
- FAM50B (family with sequence similarity 50 member B)
- FANCC (FA complementation group C)
- FAT4 (FAT atypical cadherin 4)
- FBXW12 (F-box and WD repeat domain containing 12)
- FCGRT (Fc gamma receptor and transporter)
- FNTB (farnesyltransferase, CAAX box, subunit beta)
- GALNT12 (polypeptide N-acetylgalactosaminyltransferase 12)
- GJC1 (gap junction protein gamma 1)
- GPR176 (G protein-coupled receptor 176)
- H2AC17 (H2A clustered histone 17)
- ID1 (inhibitor of DNA binding 1)
- IREB2 (iron responsive element binding protein 2)
- KCNN4 (potassium calcium-activated channel subfamily N member 4)
- KCTD7 (potassium channel tetramerization domain containing 7)
- KDM7A (lysine demethylase 7A)
- KIRREL1 (kirre like nephrin family adhesion molecule 1)
- LIG4 (DNA ligase 4)
- LMAN1 (lectin, mannose binding 1)
- LRRC61 (leucine rich repeat containing 61)
- MAP3K2 (mitogen-activated protein kinase kinase kinase 2)
- MCOLN1 (mucolipin TRP cation channel 1)
- MMP13 (matrix metallopeptidase 13)
- MON1B (MON1 vesicular trafficking associated B)
- MYL9 (myosin light chain 9)
- NAA80 (N-alpha-acetyltransferase 80, NatH catalytic subunit)
- NDUFAF7 (NADH:ubiquinone oxidoreductase complex assembly factor 7)
- NFKBIL1 (NFKB inhibitor like 1)
- OCLN (occludin)
- PALS1 (protein associated with LIN7 1, MAGUK p55 family member)
- PAX9 (paired box 9)
- PDE12 (phosphodiesterase 12)
- PDK4 (pyruvate dehydrogenase kinase 4)
- PDXDC1 (pyridoxal dependent decarboxylase domain containing 1)
- PLCD1 (phospholipase C delta 1)
- PLD3 (phospholipase D family member 3)
- PLEKHM2 (pleckstrin homology and RUN domain containing M2)
- POLR1F (RNA polymerase I subunit F)
- POLR2F (RNA polymerase II, I and III subunit F)
- PWAR5 (Prader Willi/Angelman region RNA 5)
- RAB17 (RAB17, member RAS oncogene family)
- RAI2 (retinoic acid induced 2)
- RMND1 (required for meiotic nuclear division 1 homolog)
- RNF146 (ring finger protein 146)
- RUNX1-IT1 (RUNX1 intronic transcript 1)
- S100A3 (S100 calcium binding protein A3)
- SCN10A (sodium voltage-gated channel alpha subunit 10)
- SENP2 (SUMO specific peptidase 2)
- SERPINH1 (serpin family H member 1)
- SIK1 (salt inducible kinase 1)
- SLC17A5 (solute carrier family 17 member 5)
- SPAG7 (sperm associated antigen 7)
- STK16 (serine/threonine kinase 16)
- SUGP1 (SURP and G-patch domain containing 1)
- TBC1D17 (TBC1 domain family member 17)
- THRAP3 (thyroid hormone receptor associated protein 3)
- TMEM132A (transmembrane protein 132A)
- TMEM212 (transmembrane protein 212)
- TOPORS (TOP1 binding arginine/serine rich protein, E3 ubiquitin ligase)
- TRABD (TraB domain containing)
- TRIM25 (tripartite motif containing 25)
- TSKU (tsukushi, small leucine rich proteoglycan)
- USP32 (ubiquitin specific peptidase 32)
- WDR25 (WD repeat domain 25)
- XRCC3 (X-ray repair cross complementing 3)
- ZNF227 (zinc finger protein 227)
- ZNF532 (zinc finger protein 532)
- ZNF667 (zinc finger protein 667)
